Organism: Homo sapiens
Source: Enrichr library LINCS L1000 Chem Pert
Set type: genes differentially expressed after treatment with a drug or compound
Resource: https://clue.io/

Up-regulated or higher (109):
ABCA5, ABCA6, ABCC5, ABCF2, ADAMTS7, ADCYAP1, ADH5, AK2, AKR1C2, ALG12, AMACR, ANK2, APC, APEH, APMAP, APOE, ARID5B, ASRGL1, ATN1, ATP2B1, ATXN10, BCR, BHLHE40, C5, CA4,
CACNG4, CACNG5, CALU, CAPN10, CAV2, CAV3, CBLL1, CCL25, CCR9, CD44, CDC42EP4, CEP72, CEP76, CFLAR, CFP, CHD8, CLIP1, CLU, CNPPD1, COL1A1, COLGALT2, COMMD8, COQ8B, CPD, CPSF6,
CREB1, DDX31, DHRS7, DLEC1, DNMT3L, DSG2, DTL, EDEM3, ENDOU, ENSA, ETV2, FOXC2, FOXF1, FZD3, GATD3, GCFC2, GTF2H2B, GUCY1B2, GUF1, GYS1, HAVCR1, HDAC6, HSD17B11, INF2, ING1,
ITGA5, ITGA8, ITGB5, ITGB6, JPT2, LMO4, MAIP1, MAP2K2, MEIS3P1, MIA2, MT1G, MTMR7, NABP1, NBR1, NCR3, NOP14-AS1, NR0B1, PAX4, PLCE1, POLE2, PPFIBP2, PPIA, PPP2R5D, PRKAG2, PTK2B,
SH3BP5, SMC1A, SYK, SYNGR3, TANC2, TFPI, TLCD3A, UBQLN2, UTP14A

Down-regulated or lower (91):
- ABHD2 (abhydrolase domain containing 2, acylglycerol lipase)
- ACTB (actin beta)
- ACTR5 (actin related protein 5)
- ADAM3A (ADAM metallopeptidase domain 3A (pseudogene))
- ADAM8 (ADAM metallopeptidase domain 8)
- ADCY1 (adenylate cyclase 1)
- ADGRB3 (adhesion G protein-coupled receptor B3)
- ADGRE3 (adhesion G protein-coupled receptor E3)
- AFF1 (ALF transcription elongation factor 1)
- ALAD (aminolevulinate dehydratase)
- AMD1 (adenosylmethionine decarboxylase 1)
- AMH (anti-Mullerian hormone)
- ANKRD2 (ankyrin repeat domain 2)
- APP (amyloid beta precursor protein)
- ARL1 (ARF like GTPase 1)
- ARNT (aryl hydrocarbon receptor nuclear translocator)
- ASB1 (ankyrin repeat and SOCS box containing 1)
- ASB8 (ankyrin repeat and SOCS box containing 8)
- ASTN1 (astrotactin 1)
- ATP2B4 (ATPase plasma membrane Ca2+ transporting 4)
- ATP6V1D (ATPase H+ transporting V1 subunit D)
- ATP8B4 (ATPase phospholipid transporting 8B4 (putative))
- ATP9A (ATPase phospholipid transporting 9A)
- BAD (BCL2 associated agonist of cell death)
- BCAR3 (BCAR3 adaptor protein, NSP family member)
- BCAT1 (branched chain amino acid transaminase 1)
- BCL6 (BCL6 transcription repressor)
- C2CD2 (C2 calcium dependent domain containing 2)
- C6orf62 (chromosome 6 open reading frame 62)
- CCT5 (chaperonin containing TCP1 subunit 5)
- CD84 (CD84 molecule)
- CD86 (CD86 molecule)
- CDC6 (cell division cycle 6)
- CDH18 (cadherin 18)
- CENPA (centromere protein A)
- CES3 (carboxylesterase 3)
- CGA (glycoprotein hormones, alpha polypeptide)
- CHI3L1 (chitinase 3 like 1)
- CLNS1A (chloride nucleotide-sensitive channel 1A)
- CMA1 (chymase 1)
- CNOT4 (CCR4-NOT transcription complex subunit 4)
- COPB2 (coat protein complex I subunit beta 2)
- COX7C (cytochrome c oxidase subunit 7C)
- DAXX (death domain associated protein)
- DBN1 (drebrin 1)
- DDOST (dolichyl-diphosphooligosaccharide--protein glycosyltransferase non-catalytic subunit)
- DFFB (DNA fragmentation factor subunit beta)
- DLK2 (delta like non-canonical Notch ligand 2)
- DOT1L (DOT1 like histone lysine methyltransferase)
- DYNLL1 (dynein light chain LC8-type 1)
- EED (embryonic ectoderm development)
- EFCAB14 (EF-hand calcium binding domain 14)
- EGFR (epidermal growth factor receptor)
- EIF4EBP1 (eukaryotic translation initiation factor 4E binding protein 1)
- ESRRA (estrogen related receptor alpha)
- FBN2 (fibrillin 2)
- FBRS (fibrosin)
- FBXO11 (F-box protein 11)
- FGFR1 (fibroblast growth factor receptor 1)
- FLAD1 (flavin adenine dinucleotide synthetase 1)
- FLJ11292
- GATA3 (GATA binding protein 3)
- GFI1B (growth factor independent 1B transcriptional repressor)
- GPRC5B (G protein-coupled receptor class C group 5 member B)
- GRK3 (G protein-coupled receptor kinase 3)
- GUCY1A2 (guanylate cyclase 1 soluble subunit alpha 2)
- H3-3B (H3.3 histone B)
- HADHA (hydroxyacyl-CoA dehydrogenase trifunctional multienzyme complex subunit alpha)
- HYOU1 (hypoxia up-regulated 1)
- JMJD6 (jumonji domain containing 6, arginine demethylase and lysine hydroxylase)
- KIF14 (kinesin family member 14)
- KIFBP (kinesin family binding protein)
- KYAT3 (kynurenine aminotransferase 3)
- LAGE3 (L antigen family member 3)
- MYL9 (myosin light chain 9)
- NIBAN1 (niban apoptosis regulator 1)
- NRIP1 (nuclear receptor interacting protein 1)
- NRSN2 (neurensin 2)
- OXCT1 (3-oxoacid CoA-transferase 1)
- PAFAH1B3 (platelet activating factor acetylhydrolase 1b catalytic subunit 3)
- PHGDH (phosphoglycerate dehydrogenase)
- PIP4K2B (phosphatidylinositol-5-phosphate 4-kinase type 2 beta)
- PTPRC (protein tyrosine phosphatase receptor type C)
- RETREG1 (reticulophagy regulator 1)
- SACK1E (scaffolding CK1 anchoring protein E)
- SATB1 (SATB homeobox 1)
- TIMM17B (translocase of inner mitochondrial membrane 17B)
- TOR1A (torsin family 1 member A)
- UBE2L6 (ubiquitin conjugating enzyme E2 L6)
- WIPF2 (WAS/WASL interacting protein family member 2)
- ZC2HC1C (zinc finger C2HC-type containing 1C)

Gene list: CPC020 MCF7 24H-BRD-K64517075-10.0
